Organism: Mus musculus (genes given as human orthologs)
Source: ChEA3 benchmark signatures
Content: genes that go down after a single transcription factor is knocked out, knocked down or overexpressed (GEO study)

Genes (241):
ABCC3, ABCD3, ABCG2, ABCG5, ACADM, ACAT1, ACBD4, ACOX1, ACOX2, ACSL1, ACSM1, ADH4, ADIPOR2, AKR1A1, ALAS1, ALAS2, ALDH1A1, AMY1A, ANAPC13, ANGPTL4, AOX1, APOA1, APOA4, APOA5, APOB,
APOC1, APOC3, APOC4, APOE, AQP8, ATF5, ATP5F1E, ATP5MK, ATP6V1F, AURKAIP1, AZGP1, BAAT, BHMT, C3, C4BPA, C8A, C8B, C8G, CALM2, CFH, CFI, CIB1, CLEC2D, CMBL, CNIH1,
COMT, COX14, COX7A2, COXFA4, CP, CPB2, CPT2, CREG1, CRELD2, CRIP2, CROT, CSAD, CTSH, CYCS, DBI, DCAF11, DERL2, DHCR24, DIO1, DNAJB11, ECHDC2, EGFR, ENHO, EPHX1, ERP29,
ETNPPL, F11, FABP1, FABP2, FAM25C, FETUB, FGB, FPGS, G0S2, G6PC1, GALE, GCDH, GCGR, GCHFR, GLO1, GLYAT, GPD1, GPS1, GPX4, GRHPR, GSTA1, GSTA3, GSTK1, GSTM1, GSTM2,
GSTM3, GSTP1, H2AC20, HACD3, HAO1, HINT1, HMBS, HMGCS1, HNF1A, HSD17B2, HSD17B4, HSD3B7, HSP90AA1, HSP90B1, HSPA5, IDI1, IFI27, ISCU, KRT18, KRT8, KRTAP4-6, LAMP2, LDHA, LEAP2, LECT2,
LONP2, MARCO, MCM10, MGST1, MRPL20, MRPL33, MRPS28, MSMO1, MSRB1, MT-CO2, MTARC1, MYL6, NAA38, NDUFB2, NME2, NMI, NNMT, NSMF, NUDT7, OAT, ORM1, ORM2, OSGIN1, P4HB, PGRMC1,
PIGT, PLG, PLIN2, PNPLA7, POLR2L, POMP, PON1, PPIB, PRDX1, PRDX4, PSEN2, PSMB5, PSMB6, PTPRZ1, PYGL, RACK1, RBP4, RGN, RIDA, ROMO1, RPL11, RPL12, RPL13A, RPL15, RPL22,
RPL22L1, RPL23A, RPL26, RPL27, RPL30, RPL34, RPL36A, RPL36AL, RPL37A, RPL38, RPL39, RPL41, RPL5, RPLP0, RPLP1, RPN1, RPS14, RPS17, RPS20, RPS27, RPS27A, RPS27L, RPS7, RPS8, S100A10,
SAA4, SCP2, SDR42E1, SEC14L4, SEC61B, SEC61G, SELENOK, SELENOP, SEM1, SERPINF1, SLC22A1, SLC25A19, SLC35B1, SLC39A4, SLC4A9, SNAP47, SORD, SQLE, SQSTM1, SRP9, SSR4, STARD10, SUOX, TDO2, THYN1,
TIMM8B, TIPE1, TMEM205, TMEM208, TMEM37, TSPAN31, TTC39C, TTPA, TUBA1C, UGDH, UGT3A1, UGT3A2, UPB1, UQCRB, UQCRQ, WBP1

Experiment: NFE2L2 KO MOUSE GSE35124 CREEDSID GENE 2151 DOWN
